Organism: Homo sapiens
Source: Enrichr library Sciplex Drug Perturbation Signatures 2025
Set type: genes differentially expressed after treatment with a drug or compound
Resource: https://jaspar.elixir.no/

Up-regulated or higher (499):
AARS1, ABAT, ABCB9, ABHD12, ABL2, ACBD3, ACIN1, ACOT7, ACTR3C, ADAM15, ADCK1, ADCY1, ADCY9, ADGRL1, ADIPOR2, AEBP2, AFTPH, AGPAT2, AHCYL1, AHNAK, AK1, AKAP1, AP1G1, AP2A2, APH1A,
ARFGEF2, ARHGAP12, ARHGAP18, ARHGAP24, ARHGAP32, ARHGAP35, ARHGEF28, ARID2, ARID4B, ARL3, ARMC9, ARMH3, ARRB1, ARRDC1, ATG2B, ATOSA, ATP1B1, ATP1B3, ATP5F1A, ATP6AP1, BAZ1B, BCAS3, BICD1, BMPR1A, CA12,
CA8, CALCR, CAMK2G, CAMK2N1, CAMKMT, CAND1, CAPN1, CAPN8, CAPZA1, CAPZB, CBFA2T2, CBX1, CC2D1A, CCDC18, CCN5, CCSER1, CD59, CDK5RAP2, CDPF1, CELF1, CELSR1, CENPP, CERS2, CERS4, CFAP161,
CHORDC1, CLIC1, CLIC4, CNNM2, CNNM4, CNOT4, CNPY3, COPS6, COX4I1, COX6C, CPA6, CPPED1, CSNK1G2, CSNK2A2, CST3, CTBP2, CTCF, CTNNA1, CTNNA3, CTNND2, CTSA, CTSD, CTSH, CTTN, CUX1,
DAPK3, DCPH1, DCTN1, DDB2, DDHD1, DDX17, DHCR24, DHCR7, DHX32, DHX57, DIAPH1, DIDO1, DIP2A, DIP2C, DMXL2, DNAJB12, DNAJC13, DNAJC3, DNM2, DNMBP, DOCK4, DPM1, DPY19L1, DPYD, DRAM1,
DST, DYM, ECHS1, ECPAS, EDC3, EEF1A2, EIF3H, EIF4G1, EIF4G3, EIF5B, ELOVL2, EP400, EPHA6, EPS15, ERBB4, ERC1, ESR1, ETFA, FAF2, FAM107B, FAM168A, FAM193B, FAM222B, FBP1, FBXL5,
FBXO42, FDFT1, FDPS, FGD4, FHIT, FLNB, FOXK2, FRMD3, FRS2, GALNT11, GAN, GAPDH, GATAD2B, GDE1, GDF15, GET3, GIPC1, GLUL, GNGT1, GNS, GON4L, GPC6, GPER1, GPHRA, GPR137,
GPR137C, GREB1L, GRHL2, GSPT1, GTF2I, HDHD3, HECW2, HELQ, HERC1, HERC4, HERPUD2, HIPK1, HMBS, HOOK2, HRNR, HSDL2, HSPA8, HSPB1, HYOU1, IARS1, IDE, IER5L, INTS1, INTS6, IQGAP3,
IRF2BPL, ISOC1, ITGAV, JTB, KANK2, KDM6A, KHSRP, KIAA1958, KIF21A, KPNA2, KRT18, KRT19, KRT8, LAMP1, LARP4, LDLRAD4, LGALS12, LGALS3, LHFPL2, LITAF, LMNA, LPCAT3, LPP, LRP10, LRP1B,
LRP5, LRPAP1, LRRC37A3, LRRC41, LRSAM1, LURAP1L, MACROD2, MAGED2, MALRD1, MAP2K2, MAPK6, MARK2, MCMBP, MDGA2, MDM2, MEGF9, METRN, METTL16, MGME1, MGP, MGST1, MMAB, MON2, MPHOSPH9, MRTFA,
MSI2, MSL2, MSMB, MTCH2, MTF2, MTHFD1L, MUSK, MYH14, MYL12B, NAA40, NAP1L4, NCKAP1, NCOA2, NCOA3, NECTIN2, NELFB, NFATC3, NHSL1, NINJ1, NPNT, NPY1R, NR6A1, NRDE2, NRG3, NSD2,
NUBPL, NUDCD3, NUP107, NUP210L, ODF2, OGDH, ORAI1, ORAI2, OSGIN2, OXSR1, PACS1, PAPOLG, PARK7, PBX3, PCDHB16, PCED1B, PCMTD1, PCSK2, PCYT1A, PDCD4, PDE6D, PDE8A, PDS5B, PDZRN3, PGCKA1,
PGPEP1, PITPNA, PKM, PLCG1, PLCXD3, PLOD2, PLXDC2, PMEPA1, POFUT3, POMT2, PPCDC, PPDPF, PPFIBP1, PPHLN1, PPIB, PPM1D, PPP1CB, PPP1R12B, PPP6R2, PRDX1, PRKCA, PRMT1, PRMT5, PRSS23, PSD3,
PSMB5, PSMC2, PSMC6, PSMD1, PSMD4, PSMD8, PTK2, PTMS, PTPRE, PTPRF, PTPRK, PTRH2, PUM1, PUM2, PYGB, RAB3GAP1, RAB40C, RABGAP1L, RACK1, RAD23B, RAD51B, RAD9A, RAMP3, RANBP17, RAP1B,
RAPH1, RBM39, RBM4, RBM47, RBM6, RC3H1, REV3L, RGS6, RHOBTB3, RHOC, RHOD, RILPL1, RLF, RNASE3, RNF114, RNF216, RPAP2, RPL19, RPL31, RPS21, RRM2B, RSRP1, RTN3, S100A10, SAMD12,
SAP130, SAR1A, SATB2, SEC16A, SEM1, SEMA5A, SERPINA3, SFPQ, SFXN2, SHROOM3, SIAH2, SIGIRR, SIK3, SIPA1L1, SLC19A2, SLC24A3, SLC25A1, SLC25A29, SLC25A5, SLC27A4, SLC31A1, SLC35E2B, SLC37A1, SLC38A2, SMAD5,
SMG9, SMYD3, SNF8, SORT1, SOS1, SOS2, SPACA6, SPATS2, SPCS3, SPG7, SPTSSB, SQLE, SRGAP1, SRP68, SRPK2, SRSF4, SSR4, STARD10, STIP1, STK40, STRN3, SUPT4H1, SYDE2, SYNE4, SYT1,
SYTL2, SYTL4, TAF3, TALDO1, TANGO6, TASOR, TASOR2, TBC1D9B, TCF12, TCF25, TEAD1, TESK2, TEX14, THEM6, THSD4, TIMP1, TIMP3, TINCR, TM9SF3, TMC4, TMEM223, TMEM44, TMEM64, TMEM65, TNPO3,
TOGARAM1, TOM1L2, TPI1, TRAFD1, TRAPPC9, TRIM26, TRIM28, TRNAU1AP, TSC2, TSC22D2, TSLIG1, TSTD2, TUBB4B, TUBD1, TUFM, TULP4, TXLNA, TXNDC12, UBA2, UBA6, UBAP2, UBC, UBE2H, UBE2L3, UBR3,
UBR4, UBR5, UGDH, ULK1, UNK, USP34, USP9X, UVRAG, VCP, WDR20, WDR37, WIPF1, WNK1, WWOX, WWP1, XPR1, YES1, ZBTB10, ZBTB4, ZDHHC24, ZFHX3, ZHX3, ZNF789, ZXDC

Down-regulated or lower (498):
ABHD2, ABR, ACSL3, ACTG1, ADAR, ADGRG6, ADNP, AFAP1, AGAP1, AGR2, AKAP9, ALDH5A1, ANAPC5, ANK3, ANKRD11, ANKRD28, APBB2, APOD, APRT, ARHGAP17, ARHGAP26, ARID1B, ARIH1, ARPC2, ARSD,
ARSG, ASAP2, ASCC2, ASCC3, ASPM, ATAD2, ATG7, ATMIN, ATP2B1, ATP9A, ATP9B, ATRN, ATRNL1, ATXN2, ATXN3, B4GALT1, BAZ2B, BCAS1, BCAS2, BCL2, BDP1, BMP7, BPTF, BRCA1, BRD2,
BRIP1, BRWD1, BTAF1, BTBD9, CACNG4, CALM2, CALR, CANX, CBFA2T3, CCND1, CD24, CD276, CD9, CDCA5, CDT1, CDV3, CDYL2, CENPE, CEP192, CHD4, CHD6, CHURC1, CKAP5, CLINT1, CLSTN2,
COBL, COG5, COL4A5, CPT1A, CSDE1, CSPP1, CUEDC1, CXXC5, CYRIB, DAAM1, DARS1, DDX46, DENND4C, DENR, DHDDS, DHX9, DLC1, DNAAF9, DOP1B, DPH6, DSCAM, DSG2, DSPP, DYNC1H1, ECE1,
EEA1, EEIG2, EHBP1, EIF2AK2, EIF4B, ELAPOR1, ELOF1, EMCN, EMP2, ENAH, ENO1, ENPP1, ENSA, EPC1, EPCAM, EPHA4, EPHA7, ERBB3, ERBIN, EVL, EXT1, EYA2, EZR, FAF1, FAM120B,
FANCA, FBXL17, FBXL18, FBXW8, FMN1, FOXN3, FOXO3, FOXP1, FRMD5, GABPB2, GALNT10, GATA3, GDNF, GFRA1, GLG1, GNA14, GNAQ, GNB1, GOLPH3L, GPATCH2, GPATCH8, GREB1, GSE1, GSK3B, GTF2IRD1,
GTF3C1, H3-3B, HDGFL3, HDLBP, HEATR6, HECTD4, HID1, HIF1A, HLTF, HMCN1, HMGB1, HMGN1, HNRNPK, HNRNPU, HNRNPUL1, HSP90AA1, HSP90B1, HSPD1, ICA1, IER3, IFI27, IFI6, IFITM3, IGF1R, IGF2R,
ILF2, ILRUN, INPP4B, IQGAP1, IRS1, ISG15, ITGB1, ITGB4, ITPRID2, IVD, JARID2, JMJD1C, KAT6B, KAZN, KDELR1, KIF1B, KMT2A, KMT2C, KMT2E, KRT80, KTN1, KYNU, LARP1, LARP1B, LARS1,
LCLAT1, LCOR, LDHA, LDLR, LGALS3BP, LLGL2, LMAN2, LRCH1, LRIG1, LRRFIP1, LRRFIP2, MACC1, MAP3K2, MAP3K20, MAP4K3, MAP4K4, MARF1, MARK3, MBNL1, MCCC1, MCCC2, MCM6, MED13L, MGAT4A, MGAT5,
MICU2, MIDEAS, MIS18BP1, MKI67, MLLT3, MRPL13, MSH3, MTDH, MUC1, MXI1, MYO1B, MYO1D, MYO1E, MYO5C, NALF1, NCOR2, NEBL, NEDD9, NEO1, NFX1, NIPAL2, NOL11, NONO, NOS1AP, NR2F2,
NRP1, NSMCE2, NT5C2, NTN1, NUCKS1, NUDT3, NUMB, NUP205, NUP214, OGA, OSBPL10, OSBPL1A, OSBPL8, PA2G4, PABPC1, PACSIN2, PAPOLA, PARD6B, PATJ, PCDH7, PDE7A, PDIA3, PFN1, PGR, PHF14,
PIK3CB, PITPNB, PITPNC1, PKIB, PKN2, PKP4, PLEC, PLEKHA6, PNISR, PPM1A, PPP1R12A, PPP2R5C, PREX1, PRICKLE2, PRKAR1B, PRKCE, PRKRIP1, PRLR, PRMT2, PROC, PRP4K, PRR11, PRRC2B, PSMD6, PSME1,
PSPC1, PTBP1, PTMA, PTPN14, PUS7, RAB11FIP1, RAD51C, RAI1, RAPGEF1, RBFOX2, RBM3, RBM33, RNF115, RNF168, RPL12, RPL13A, RPL15, RPL27A, RPL30, RPL32, RPL34, RPL35A, RPL37, RPL37A, RPL4,
RPL6, RPL7A, RPL8, RPLP0, RPN1, RPS14, RPS17, RPS19, RPS2, RPS23, RPS27A, RPS29, RPS3, RPS6, RPS7, RPS8, RPS9, RREB1, RYBP, S100A13, S100A14, SAP30BP, SAPCD2, SASH1, SBF2,
SCD5, SCFD1, SCUBE2, SDK1, SEC63, SEMA3B, SEMA3C, SEMA4B, SENP6, SEPTIN6, SERBP1, SERP1, SET, SETD5, SGCG, SH3BP5, SH3RF1, SHANK2, SHISA9, SHROOM2, SHTN1, SIDT1, SIL1, SIPA1L3, SKA2,
SLC25A24, SLC25A3, SLC35E1, SLC35F5, SLC38A1, SLC39A6, SLC39A9, SLC6A4, SLC7A2, SLC9A2, SLCO3A1, SLX4IP, SMARCC1, SMC4, SMG1, SMIM44, SMURF2, SND1, SNTB2, SNX4, SNX6, SPAG9, SPIDR, SPTLC1, SPTLC2,
SRRM2, SSR3, ST8SIA4, STK24, STK39, STRBP, SUMF2, SVIL, SYCP2, SYNE2, TAF1, TAF1B, TAOK1, TAOK3, TAPBP, TBC1D9, TBL1X, TET2, TFDP2, TFF1, THOC7, TIAM1, TJP1, TLE1, TLK1,
TLK2, TM7SF2, TMED10, TMEM150C, TMEM164, TMEM260, TMPO, TMTC2, TOP1, TOPBP1, TOR1AIP2, TPD52L1, TPM3, TPM4, TPR, TRAF3, TRAP1, TRIM33, TRIM37, TRIP11, TRMT2B, TRPS1, TSEN2, TTC7A, TUBA1B,
TUBB, TXNIP, U2SURP, UBE2D3, UBE2E2, UBE4A, UBTF, UBXN4, UHRF2, ULK4, URI1, USP13, USP25, USP32, UTRN, VEZF1, VMP1, WAPL, WASF2, WASL, WDFY3, WDHD1, WDPCP, WWP2, XBP1,
XIAP, XPO1, YAP1, YWHAE, YWHAZ, YY1, ZC3H13, ZC3H14, ZER1, ZFAND6, ZFP36L2, ZKSCAN1, ZMYND8, ZNF160, ZNF217, ZNF254, ZNF292, ZNF518A, ZNF627, ZNF791, ZNF83, ZNRF3, ZRANB3

Gene set: MCF7 OFLOXACIN 100NM 24H
